# HYAL1

Organism: Homo sapiens
Source: CM4AI KOLF21J CRISPRi Gene Perturbation Atlas, Harmonizome

Up-regulated genes (216):
SLC6A2, ASPDH, SLC9C2, PROX2, PLEKHA1, CDKN2B, SPESP1, PLGLB1, KCNF1, ZSCAN5B, OCM2, HEPACAM2, ENTPD8, COL11A2, FAIM2, RGS8, NGB, BHLHA9, LRRC38, ARHGDIB, CCDC13, IZUMO3, GDF9, RNF113B, EDA2R,
PECAM1, CCDC175, DUSP15, PRDM4, IRF5, FCER2, CD7, RCSD1, PAOX, ERLN, CXorf58, MIOX, CST1, BCL2A1, VAV1, ALDH1A1, LY6S, S100A3, NFILZ, NLRP14, ERAS, SP6, FIMP1, TMEM86A, FGFBP2,
ANKFN1, RLN3, DCT, HTRA4, CMPK2, AIP, TMEM275, PALMD, MIA, C1orf185, NKAPL, STYXL2, RGPD6, SIRPB1, MAGEA9B, TLR1, COL6A5, SUSD3, ABCB4, UGCG, CYBB, MTFP1, SAMD12, RAX, BARHL1,
TRIM69, MCHR1, ANXA10, SLC2A1, EIF3CL, DEFB109B, POP4, C7orf57, FGD2, HSF4, IGFL2, PRCD, MZT2A, TPGS1, SPNS3, LRRC74A, LRRC24, MST1, MS4A18, CRBN, CEACAM20, P2RY2, MS4A5, ENDOV, P2RX7,
PNLIPRP3, MYL6, ZNF212, MUC3A, VMO1, KCNE4, MTNR1B, IL17REL, OR6J1, GTF2H2, IL10RA, XPNPEP1, MUC5AC, CRYZ, MS4A6E, MRPL37, H2BW1, MEP1B, CCDC59, KLF2, ABCA8, PCDHGB2, IL19, HIPK2, PNLDC1,
GGTA1, ERICH6B, HPR, SERPINB5, GLRB, HGH1, TMCO2, TLR8, SULT1C3, RAB27B, GABRR3, TEX101, PTGDR2, CLEC20A, NDRG1, ANGPT1, SPOPL, PLPP4, DPPA3, ZNF804B, ERICH4, IFNE, WEE2, NPR3, CCDC39,
FMOD, OR56B2, CCNT2, RGS14, TAS2R10, C22orf42, TBXA2R, RSPH4A, FOXD1, PIGO, DYNLT4, PNMA3, C10orf105, ETV3L, SIX6, NAT2, PDE1B, CCL5, PLAAT4, PDRG1, LOC124901449, CFAP141, ALPG, ZNF541, AQP8,
ZBTB42, DLK1, ZZEF1, BTBD19, TMEM266, AGBL1, PAX7, SCGB3A1, ZFAND3, PROM1, CNBD1, RASL10A, LRRC1, PRR22, TGM6, OR2L2, UROC1, SPINK14, NT5C1B, OR2A5, SIRPB2, IRF4, ELOVL3, MYL6B, AHCY,
PCDH18, QKI, ZNF516, SPRR2F, MYZAP, SPMIP10, MLX, CACNG3, TOR1AIP1, THRSP, SLC35D3, AVPR1B, WFS1, OXT, STMND1, NFAM1
